Organism: Homo sapiens
Source: Harmonizome dataset Carcinogenome Chemical Perturbation Carcinogenicity Signatures
Set type: small molecule perturbation
Association: gene-small molecule perturbation associations by differential expression of gene following small molecule perturbation
Measurement: gene expression by L1000 assay

Increased expression (46):
- ABCC5 (ATP binding cassette subfamily C member 5)
- GSTZ1 (glutathione S-transferase zeta 1)
- PLCB3 (phospholipase C beta 3)
- INPP4B (inositol polyphosphate-4-phosphatase type II B)
- HERC6 (HECT and RLD domain containing E3 ubiquitin protein ligase family member 6)
- MLLT11 (MLLT11 transcription factor 7 cofactor)
- VAV3 (vav guanine nucleotide exchange factor 3)
- STK10 (serine/threonine kinase 10)
- PPARG (peroxisome proliferator activated receptor gamma)
- STIMATE (STIM activating enhancer)
- SLC27A3 (solute carrier family 27 member 3)
- SSBP2 (single stranded DNA binding protein 2)
- ABHD6 (abhydrolase domain containing 6, acylglycerol lipase)
- PEX11A (peroxisomal biogenesis factor 11 alpha)
- PRR15L (proline rich 15 like)
- MAMLD1 (mastermind like domain containing 1)
- TIAM1 (TIAM Rac1 associated GEF 1)
- CHN1 (chimerin 1)
- CYCS (cytochrome c, somatic)
- JADE2 (jade family PHD finger 2)
- CCNF (cyclin F)
- TNF (tumor necrosis factor)
- GPER1 (G protein-coupled estrogen receptor 1)
- IKBKE (inhibitor of nuclear factor kappa B kinase subunit epsilon)
- PPIC (peptidylprolyl isomerase C)
- DYRK3 (dual specificity tyrosine phosphorylation regulated kinase 3)
- METRN (meteorin, glial cell differentiation regulator)
- ADAT1 (adenosine deaminase tRNA specific 1)
- CRTAP (cartilage associated protein)
- TXNL4B (thioredoxin like 4B)
- PDZRN3 (PDZ domain containing ring finger 3)
- MATN2 (matrilin 2)
- POMT2 (protein O-mannosyltransferase 2)
- ANO1 (anoctamin 1)
- PLAGL2 (PLAG1 like zinc finger 2)
- H2AZ2 (H2A.Z variant histone 2)
- SLC36A1 (solute carrier family 36 member 1)
- CEND1 (cell cycle exit and neuronal differentiation 1)
- PAF1 (PAF1 component of Paf1/RNA polymerase II complex)
- PSMB8 (proteasome 20S subunit beta 8)
- NPIPB6 (nuclear pore complex interacting protein family member B6)
- IST1 (IST1 factor associated with ESCRT-III)
- TRMO (tRNA methyltransferase O)
- ROBO1 (roundabout guidance receptor 1)
- SP8 (Sp8 transcription factor)
- A1CF (APOBEC1 complementation factor)

Decreased expression (30):
RFC2, ARID5B, TRIB3, LDHD, NT5DC2, GDF15, DHRS7, DNTTIP2, CD320, ZNF586, TSPAN4, PSMD2, SLC35F2, CASP7, PRPF4, VDAC1, WASHC4, HSPA8, FOS, GCLM, OXA1L, CCNB1, SLC7A5, CYP4F11, RGS2,
KRT18, LACTB2, CGRRF1, MOK, FBXL12

Gene set: CRCGN008_HEPG2_24H:F18
dehydroisoandosterone 1.25 um perturbation at 24 h in HEPG2 (Carcinogenome)
